Organism: Homo sapiens
Source: Enrichr library LINCS L1000 Chem Pert
Set type: genes differentially expressed after treatment with a drug or compound
Resource: https://clue.io/

Up-regulated or higher (117):
EEF1A2 NAMPT AKR1C3 RPS6KA5 LAMP5 PAX5 PLXNC1 FBXO11 GATA3 AKR1C2 BCHE INPP4B HERC5 COL10A1 MLPH COL14A1 CES1 ADCY9 TFAP2A GPNMB DNAJC6 IFI44L OPN3 EDNRA ASCL1
HK2 HERC1 RPP38 ETV1 TSPAN13 IFIT1 CDH1 EAPP TKTL1 TRIB2 EGR3 FAS CXCR4 COMP CADM1 FRY TGFBR3 RUNX3 DAPK1 ERBB3 EPCAM SOCS2 GPM6B FEZ1 GAA
SIRT3 TXNIP ITPR3 ORM1 PNMA8A ISG15 AVPI1 BTG2 CDC50B IGHM MATN2 NR4A3 CCR7 MT1M H2BC12 SORL1 IKZF1 AXIN1 CCN3 SYT1 SFN SPIB PTGDS C2CD2 HPGD
H2BC4 GPER1 H1-2 STXBP1 DUSP5 H2AC6 ABAT DHRS2 KRT19 MAMLD1 NID2 BTG1 TENT5A NR4A2 CRISPLD2 KLF5 AKR1C1 CREM ZEB2 XIST JADE2 XYLT1 SPINT2 CYFIP2 SFRP4
PLP1 IFITM1 KCNMA1 MT1F ADIRF H2BC5 SNAP25 CHRDL1 AHR DSP MTM1 PCDH17 SCUBE2 ADH1B EGR2 RAB11FIP1 PRKCZ

Down-regulated or lower (43):
- ATP6V1D (ATPase H+ transporting V1 subunit D)
- CCL2 (C-C motif chemokine ligand 2)
- CDH2 (cadherin 2)
- CNN3 (calponin 3)
- EMP3 (epithelial membrane protein 3 (MAM blood group))
- FOSL1 (FOS like 1, AP-1 transcription factor subunit)
- GTF3A (general transcription factor IIIA)
- HEBP2 (heme binding protein 2)
- HOXB2 (homeobox B2)
- HOXB6 (homeobox B6)
- ICAM1 (intercellular adhesion molecule 1)
- IGFBP3 (insulin like growth factor binding protein 3)
- KCTD12 (potassium channel tetramerization domain containing 12)
- KIF20A (kinesin family member 20A)
- LOX (lysyl oxidase)
- LYRM4 (LYR motif containing 4)
- MARCKS (myristoylated alanine rich protein kinase C substrate)
- MOK (MOK protein kinase)
- MYL9 (myosin light chain 9)
- NFKBIA (NFKB inhibitor alpha)
- NME1 (NME/NM23 nucleoside diphosphate kinase 1)
- NREP (neuronal regeneration related protein)
- NT5DC2 (5'-nucleotidase domain containing 2)
- PDLIM2 (PDZ and LIM domain 2)
- PLXNA2 (plexin A2)
- POGLUT2 (protein O-glucosyltransferase 2)
- POLR1D (RNA polymerase I and III subunit D)
- PTX3 (pentraxin 3)
- PYCR1 (pyrroline-5-carboxylate reductase 1)
- RAD51C (RAD51 paralog C)
- SLC35F2 (solute carrier family 35 member F2)
- SORBS3 (sorbin and SH3 domain containing 3)
- SOX9 (SRY-box transcription factor 9)
- SRPRB (SRP receptor subunit beta)
- TIMM9 (translocase of inner mitochondrial membrane 9)
- TM4SF1 (transmembrane 4 L six family member 1)
- TNFAIP3 (TNF alpha induced protein 3)
- TPM1 (tropomyosin 1)
- TUBB6 (tubulin beta 6 class V)
- TXNDC9 (thioredoxin domain containing 9)
- UAP1 (UDP-N-acetylglucosamine pyrophosphorylase 1)
- UBE2E3 (ubiquitin conjugating enzyme E2 E3)
- WSB2 (WD repeat and SOCS box containing 2)

Set: LJP006 HA1E 24H-XMD-1150-10
